Set: Vitamin K4_HS-578T
Species: Homo sapiens
Database: Harmonizome dataset Tahoe Therapeutics Tahoe 100M Perturbation Atlas
Description: Vitamin K4 perturbation in HS-578T cell line (Tahoe Therapeutics)
Set type: drug perturbation
Association: gene-drug perturbation associations by differential expression of gene following drug perturbation
Measurement: gene expression by RNA-seq

Increased expression (100):
VEGFA, SMAD3, KLF7, WWTR1, MYH9, HMGA2, DOCK5, ARRDC3, HIVEP2, PLEC, TNS1, ANTXR2, ATP13A3, CCNL1, DPYSL3, MSN, VMP1, TMF1, STAT1, MAP4K4, HAS2, NFE2L1, PLEKHA4, OGA, PARP14,
NRIP1, RASA2, VPS13B, ARHGAP29, SLC7A2, SDC4, SOD2, USP24, KMT2E, GIGYF2, CNOT12, ITGA2, ST3GAL1, SAMD9, AOPEP, PPFIBP1, TPM3, RBM25, NFKBIZ, HSPA8, SOCS5, CASC3, SHB, CEP192, XPO1,
ANKH, UACA, FAM20C, DHRS3, PSME4, EHBP1L1, COL4A1, SEPTIN9, CSF1, BCKDHB, TXNRD1, ARHGEF12, CAPRIN2, DDX60L, GLS2, ICAM1, SPSB1, CAMKMT, SPAG9, C1GALT1, AKT3, SETD2, LNPEP, ATP2C1, PTBP2,
MAGI3, KIF16B, IGSF9B, ANKRD36, FAM107B, PALM2AKAP2, MAP3K5, RIPK1, FAT1, ADAR, SLC1A1, SNX4, RB1CC1, SS18, EIF2AK2, ECT2, CPEB2, JCAD, PARP8, PLSCR1, CAB39, JAK2, CKAP5, LMO7, ZNF148

Decreased expression (100):
- VIM (vimentin)
- COL1A1 (collagen type I alpha 1 chain)
- IGFBP3 (insulin like growth factor binding protein 3)
- GAPDH (glyceraldehyde-3-phosphate dehydrogenase)
- NDRG1 (N-myc downstream regulated 1)
- FN1 (fibronectin 1)
- HSPA5 (heat shock protein family A (Hsp70) member 5)
- HSP90B1 (heat shock protein 90 beta family member 1)
- TIMP3 (TIMP metallopeptidase inhibitor 3)
- SERPINE1 (serpin family E member 1)
- TMSB10 (thymosin beta 10)
- COL1A2 (collagen type I alpha 2 chain)
- SPARC (secreted protein acidic and cysteine rich)
- TGFBI (transforming growth factor beta induced)
- IER3 (immediate early response 3)
- ENO1 (enolase 1)
- FTL (ferritin light chain)
- ACTG1 (actin gamma 1)
- RPL35A (ribosomal protein L35a)
- MT2A (metallothionein 2A)
- RPS8 (ribosomal protein S8)
- PTMA (prothymosin alpha)
- CDH13 (cadherin 13)
- TMEM158 (transmembrane protein 158)
- CALR (calreticulin)
- TPM4 (tropomyosin 4)
- FBN1 (fibrillin 1)
- LOX (lysyl oxidase)
- MARCKS (myristoylated alanine rich protein kinase C substrate)
- TPT1 (tumor protein, translationally-controlled 1)
- RPS6 (ribosomal protein S6)
- S100A9 (S100 calcium binding protein A9)
- PABPC1 (poly(A) binding protein cytoplasmic 1)
- P4HB (prolyl 4-hydroxylase subunit beta)
- STC1 (stanniocalcin 1)
- PLOD2 (procollagen-lysine,2-oxoglutarate 5-dioxygenase 2)
- COL5A1 (collagen type V alpha 1 chain)
- CXCL8 (C-X-C motif chemokine ligand 8)
- NKAIN3 (sodium/potassium transporting ATPase interacting 3)
- HLA-B (major histocompatibility complex, class I, B)
- F3 (coagulation factor III, tissue factor)
- LGALS1 (galectin 1)
- SERPINE2 (serpin family E member 2)
- CALD1 (caldesmon 1)
- LIMS1 (LIM zinc finger domain containing 1)
- MTDH (metadherin)
- TM4SF1 (transmembrane 4 L six family member 1)
- LOXL2 (lysyl oxidase like 2)
- TRIO (trio Rho guanine nucleotide exchange factor)
- RPL11 (ribosomal protein L11)
- UBC (ubiquitin C)
- S100A10 (S100 calcium binding protein A10)
- CD44 (CD44 molecule (IN blood group))
- S100A6 (S100 calcium binding protein A6)
- PGK1 (phosphoglycerate kinase 1)
- RPL28 (ribosomal protein L28)
- COL6A1 (collagen type VI alpha 1 chain)
- ASPH (aspartate beta-hydroxylase)
- RPL37A (ribosomal protein L37a)
- RPLP1 (ribosomal protein lateral stalk subunit P1)
- RPS13 (ribosomal protein S13)
- RRBP1 (ribosome binding protein 1)
- RPL23 (ribosomal protein L23)
- ADAMTS6 (ADAM metallopeptidase with thrombospondin type 1 motif 6)
- EXT1 (exostosin glycosyltransferase 1)
- CAVIN1 (caveolae associated protein 1)
- SPOCK1 (SPARC (osteonectin), cwcv and kazal like domains proteoglycan 1)
- PKM (pyruvate kinase M1/2)
- RPL8 (ribosomal protein L8)
- ADM (adrenomedullin)
- LMAN1 (lectin, mannose binding 1)
- RACK1 (receptor for activated C kinase 1)
- CALU (calumenin)
- RPL34 (ribosomal protein L34)
- GNAS (GNAS complex locus)
- P4HA2 (prolyl 4-hydroxylase subunit alpha 2)
- COL6A2 (collagen type VI alpha 2 chain)
- RPLP2 (ribosomal protein lateral stalk subunit P2)
- GBE1 (1,4-alpha-glucan branching enzyme 1)
- PSD3 (pleckstrin and Sec7 domain containing 3)
- CANX (calnexin)
- RPS24 (ribosomal protein S24)
- RPS19 (ribosomal protein S19)
- IFI6 (interferon alpha inducible protein 6)
- ANXA2 (annexin A2)
- SLC39A14 (solute carrier family 39 member 14)
- INHBA (inhibin subunit beta A)
- RPL26 (ribosomal protein L26)
- RPL19 (ribosomal protein L19)
- RPS25 (ribosomal protein S25)
- LMNA (lamin A/C)
- VDAC1 (voltage dependent anion channel 1)
- EIF1 (eukaryotic translation initiation factor 1)
- RPL5 (ribosomal protein L5)
- RPS3 (ribosomal protein S3)
- SLC38A2 (solute carrier family 38 member 2)
- HLA-A (major histocompatibility complex, class I, A)
- HILPDA (hypoxia inducible lipid droplet associated)
- ARL4C (ARF like GTPase 4C)
- FAM162A (family with sequence similarity 162 member A)
